# Belumosudil (mesylate)_LOX-IMVI

Organism: Homo sapiens
Source: Harmonizome dataset Tahoe Therapeutics Tahoe 100M Perturbation Atlas
Set type: drug perturbation
Association: gene-drug perturbation associations by differential expression of gene following drug perturbation
Measurement: gene expression by RNA-seq

Belumosudil (mesylate) perturbation in LOX-IMVI cell line (Tahoe Therapeutics)

Increased expression (100):
EFNA5 RPL4 AKAP12 SAMD4A NPM1 DTNA HDAC9 PRKG1 ADAMTS6 INTS6 NAV1 SAMD3 EXT1 AHNAK PRKCE SLC8A1 PTPRG AEBP2 HMGA2 ZSWIM6 PTPRD ADAM32 RPS12 HIVEP2 TRIO
RPL13A ASPH MBD5 TEAD1 MARCHF4 ASAP1 TAS2R14 SIPA1L1 RBMS3 USP34 SUPT3H WNT2B ANO6 UBC ZCCHC7 VPS13B EIF4G3 ARFGEF3 BPTF ITPR2 DOCK1 PTPRK IMMP2L MYO9A FNIP1
RFX3 GPHN ZNF804A PPP1R15A DST RPS8 NBEA RPS2 GOLGB1 EEF1A1 KIAA1328 NAV3 PRELID2 SLC9A1 PHF3 AGAP1 RPS3 NALF1 TIAM2 ATXN1 GLIS3 ASCC3 NEDD4L AGO2 ZBTB20
MGAT5 KCNMA1 PTPRB PTCHD4 TRIM44 LIMCH1 KDM4C HSPA8 TTC17 SCAPER ITGA2 OR51B5 EPC2 RABGAP1L H1-4 FER VPS13C SLC2A13 BCAS3 RPTOR MAP2K5 RUNX1 DOCK5 SPTAN1 MACF1

Decreased expression (100):
VIM TMSB10 GAPDH PTMA PABPC1 MT2A RPL35A RTN4 UGCG HMGA1 ERO1A SERPINE1 RPS19 ADAM9 ELL2 NUP58 PLEKHA5 YBX3 NAMPT TPM4 NUCKS1 RPL23 YWHAZ MMP12 FN1
ANXA2 RPLP1 RPS6 WSB1 VCL CALM1 ITGB1 TOP2A TXNRD1 RBM39 KLF7 FTL EPB41L2 PCBP2 SPAG9 ZNF292 PKM RBPJ CDK17 CTSB MAP3K20 PGK1 LOC112694756 MAP4K4 PPP3CA
RAB6A TPI1 HAS2 UBR5 PFN1 KMT2E CD44 ALCAM KISS1 PNISR RPL8 SEPTIN7 ACTR2 HNRNPU LRRFIP1 TSC22D2 HSP90B1 CD109 RNF145 GNAS PDIA3 POTEF FOSL1 SMURF2 WDR45B
RPLP2 KPNB1 P4HA1 EIF4A1 YES1 ARPC2 ZFAND3 VEZT RLF PTPN12 YBX1 QKI LUC7L3 KLF6 WAC RPS21 PTBP3 CCNL1 SETD5 MATR3 UBA6 ZNF207 MARCKS PSMD14 ACTN4
